Gene set: CPC006 A375 24H-chaetocin-0.08
Species: Homo sapiens
Database: Enrichr library LINCS L1000 Chem Pert
Set type: genes differentially expressed after treatment with a drug or compound
Resource: https://clue.io/

Up-regulated or higher (167):
SYK, TAF1A, PROS1, HIGD2A, NPM1, IMPG1, AGO2, KAT8, NEMP1, CHD8, PTK2B, BTF3P11, KHSRP, HNF4G, CDK1, PCLAF, EBF2, ATOSB, CPD, FOXC2, THRA, LILRB3, EFCAB14, ZNHIT6, ARHGAP28,
WASHC3, AP1S1, MAGI1, P4HA2, ALDH9A1, PYY, NPPB, CRKL, ITGB1BP1, TCERG1, AQP1, DDX28, DDX31, RAD50, C1orf116, NPTX1, NR0B1, CTBS, UGCG, NPHP4, GJB3, TOR1AIP1, GABRB3, CDC45, HIGD1B,
NUDT21, CBFA2T2, ADRA1A, LMX1B, UTP14A, ZNF79, KDM4A, NTRK2, ITGB5, DNASE1L2, HUS1, PGGT1B, RAE1, CEP76, DNAJC24, CCL25, CEND1, ITGA2B, RFC5, AP2S1, LAMC3, FBL, CCND1, RHOV, DHRS7,
UBQLN2, NOSIP, CCR9, ZSCAN12, KLF3-AS1, RBFOX1, SZRD1, TM2D1, JPT2, NR0B2, MOCS2, IDUA, ARHGEF3, KCND3, PAX4, HS2ST1, LAMA2, ATXN1, ARC, PCK2, LAP3, HSPA1L, MSX1, RPS5, ACO1,
YME1L1, WSB1, DYNC1LI1, ANGPT2, CHEK1, AKR1B1, TACSTD2, COLQ, ERLIN1, ZNF512B, CALM3, IL16, TNPO2, BNC2, FAM107A, ZYX, TCP10L3, OR7A5, ALDOA, ANP32A, CDH3, ARID5B, ZNHIT2, CDHR1, PLCE1,
ODR4, FAM174C, CDK18, GULP1, DICER1, CLCNKB, BLTP1, NR4A3, OAT, HSP90B1, UBE2C, TRAM2, EI24, UBTD1, ANP32E, PSORS1C2, TGFB2, CBLL1, ASRGL1, NPM3, CERS4, CLEC1B, TFDP2, EPB41L3, AK2,
KRT5, ZNHIT3, ZNF783, CCDC59, PANX1, ATXN10, BAX, IGHM, FAM50B, CCND2, SNX3, HLF, NT5C, IFNGR1, AASS, CALY, HGFAC

Down-regulated or lower (220):
FOXO3, CAMK2B, CD69, BCAT1, APOBR, CAPRIN2, KDSR, EYA2, ADAM17, NRXN2, PEBP1, HTRA2, IGF2R, CALD1, BRIX1, PDLIM2, SOCS2, GHR, HOXB6, CDC42SE1, HADHB, GABRP, EVA1B, NPRL3, FAM50A,
DNAJC1, AP3S2, CUL4B, EIF5A, ANKRD46, PCM1, ACSBG1, CRYBB1, AREG, ACADL, BIRC2, CDKN2D, F11R, CCZ1, AMBN, DNAH3, CCDC92, ARHGAP11A, FLNA, PPIG, POP4, HES1, EFNA4, DCK, CMAHP,
HADHA, CYP4F11, TOP2A, FXYD7, HLA-DMA, RADX, CASP1, TDRD3, ID4, CTAGE11P, AP1S1, NTRK2, BBIP1, CSF1, CDC42BPA, NALF2, NR2E1, MAPKAPK5, COL10A1, AP1S2, FLOT1, GCG, LINC00574, GALNT10, PEX5,
CHRNA4, ETS2, BHLHE40, SUGCT, GRAMD1C, HDLBP, ISG20L2, CSGALNACT2, GFPT2, CPNE6, BACE2, ATP6V1D, FBXL6, PUF60, DLK2, RPS16, ERVMER34-1, HCN2, FRMPD4, CDH2, CLEC7A, GABPB1, LINC01565, NDUFS3, CCL17,
CPSF7, ELF4, COL16A1, RUVBL1, GGA1, ATF7IP, ALDH1A2, CNOT6, ARHGAP32, PPAT, ADI1, FH, JMJD7, POU4F2, DDR2, ARTN, GUSBP11, CXCR4, APPBP2, ABCD1, ALDH6A1, DIAPH2-AS1, ADH5, CRY2, CTTN,
COMMD8, CEACAM5, NPAS2, MED13L, ATN1, ADGRE5, PIGB, CSNK2A1, EBP, DLD, HBB, CABP1, BCLAF1, BFAR, AGBL5, EFNA2, P2RY2, ADK, BLMH, ARID1A, HRH3, ABCF2, CCNL2, RALB, HSD17B12,
FAM120A, GP2, CSF2RA, DPT, CD1E, PPP1R7, CD24, ATAT1, BLOC1S1, DDX47, ASAP3, POU4F3, GOLGA2, AMACR, CSPG4, AKT1, ADO, ADGRB3, CXXC1, ETF1, CYP27A1, CLN3, CDC5L, AOAH, CUL4A,
NGRN, CROCCP3, BBLN, HS3ST1, DAG1, SEC61A2, PRSS23, GCAT, KCNN2, ALPL, CAPN6, PTPN1, COL14A1, CRB1, HGS, TSPAN6, CD27, ADCY2, NR2C2, CST5, CCT3, GRIP2, ALDOB, DDAH1, RPL23AP7,
PHKG2, BACH1, ATXN7L1, ST6GALNAC2, FAM149B1, BLCAP, CNTNAP1, CACNB1, PIK3R3, COPB2, ABCC8, CTNNA1, PPARD, ATG12, ARHGAP33, CYP2C9, EPS8L1, NMRK1, GRIN1, ATP6V0A2
